# BC-21-EB65_0.1uM

Organism: Homo sapiens
Source: Harmonizome dataset NIBR DRUG-seq U2OS MoA Box Gene Expression Profiles
Set type: drug perturbation
Association: gene-drug perturbation associations by differential expression of gene following drug perturbation
Measurement: gene expression by RNA-seq

Dose=0.1uM, Uridine-5'-Diphosphate, P2Y6 purinoceptor antagonist targeting P2RY6 (Novartis, 6031)

Increased expression (45):
GAPDH, APRT, IFITM3, GNAS, KRT81, ANXA2, TIMP1, SSR4, MCM4, KRT17, NOC4L, CSNK2B, TAGLN, MFAP2, BLVRB, COX5B, PRR11, SLC12A7, CRABP2, IMPDH2, MORF4L2, RUNX1, NDUFA13, RPS15, NDUFA11,
WDR13, PHPT1, PSMB3, HSD17B10, TMEM147, POLR2M, CIB1, EIF5AL1, HSPB1, COX8A, RPS5, SNRPB, FES, FHDC1, PCOLCE, KRT75, ROMO1, S100A6, RPL18A, THOC6

Decreased expression (33):
- DHRS2 (dehydrogenase/reductase 2)
- ITGAE (integrin subunit alpha E)
- PNMA1 (PNMA family member 1)
- WNK1 (WNK lysine deficient protein kinase 1)
- TAF9 (TATA-box binding protein associated factor 9)
- CCNA2 (cyclin A2)
- NME1-NME2 (NME1-NME2 readthrough)
- CMTR1 (cap methyltransferase 1)
- ERH (ERH mRNA splicing and mitosis factor)
- CASKIN1 (CASK interacting protein 1)
- ID1 (inhibitor of DNA binding 1)
- SLC35B1 (solute carrier family 35 member B1)
- PPM1M (protein phosphatase, Mg2+/Mn2+ dependent 1M)
- DNAL1 (dynein axonemal light chain 1)
- HINT1 (histidine triad nucleotide binding protein 1)
- CYB5A (cytochrome b5 type A)
- XRCC6 (X-ray repair cross complementing 6)
- RPL12 (ribosomal protein L12)
- SMIM10L1 (small integral membrane protein 10 like 1)
- RPS20 (ribosomal protein S20)
- DNAJA2 (DnaJ heat shock protein family (Hsp40) member A2)
- XPNPEP3 (X-prolyl aminopeptidase 3)
- HNRNPA3 (heterogeneous nuclear ribonucleoprotein A3)
- COX14 (cytochrome c oxidase assembly factor COX14)
- RPS17 (ribosomal protein S17)
- ZSCAN29 (zinc finger and SCAN domain containing 29)
- RPS27A (ribosomal protein S27a)
- PFDN5 (prefoldin subunit 5)
- CAPN2 (calpain 2)
- KPNA2 (karyopherin subunit alpha 2)
- UHMK1 (U2AF homology motif kinase 1)
- POP7 (POP7 ribonuclease P/MRP subunit)
- TPT1 (tumor protein, translationally-controlled 1)

Link: https://pubchem.ncbi.nlm.nih.gov/compound/6031
